Organism: Homo sapiens
Source: Enrichr library HDSigDB Human 2021
Set type: gene signatures collected for Huntington's disease research
Resource: https://www.hdinhd.org/

Genes (54):
- SGCG (sarcoglycan gamma)
- LMO1 (LIM domain only 1)
- PRSS53 (serine protease 53)
- EIF4E2 (eukaryotic translation initiation factor 4E family member 2)
- CARD19 (caspase recruitment domain family member 19)
- CCDC28B (coiled-coil domain containing 28B)
- TLCD3B (TLC domain containing 3B)
- ATF7IP (activating transcription factor 7 interacting protein)
- CES1 (carboxylesterase 1)
- LYZL4 (lysozyme like 4)
- ATP6V1E2 (ATPase H+ transporting V1 subunit E2)
- HIGD1A (HIG1 hypoxia inducible domain family member 1A)
- RAB7B (RAB7B, member RAS oncogene family)
- CTH (cystathionine gamma-lyase)
- IL27 (interleukin 27)
- PMFBP1 (polyamine modulated factor 1 binding protein 1)
- FAM53A (family with sequence similarity 53 member A)
- PLCD4 (phospholipase C delta 4)
- NTF4 (neurotrophin 4)
- IFI30 (IFI30 lysosomal thiol reductase)
- SHISA6 (shisa family member 6)
- TNP1 (transition protein 1)
- VPREB3 (V-set pre-B cell surrogate light chain 3)
- BTG3 (BTG anti-proliferation factor 3)
- CGN (cingulin)
- RBPMS2 (RNA binding protein, mRNA processing factor 2)
- AS3MT (arsenite methyltransferase)
- TNFRSF12A (TNF receptor superfamily member 12A)
- ECM1 (extracellular matrix protein 1)
- SERPINB6 (serpin family B member 6)
- NXNL2 (nucleoredoxin like 2)
- GMPPB (GDP-mannose pyrophosphorylase B)
- ATF3 (activating transcription factor 3)
- PLAUR (plasminogen activator, urokinase receptor)
- STC1 (stanniocalcin 1)
- AMDHD1 (amidohydrolase domain containing 1)
- CES1P1 (carboxylesterase 1 pseudogene 1)
- PPP1R15A (protein phosphatase 1 regulatory subunit 15A)
- IFI44 (interferon induced protein 44)
- PCDHGB7 (protocadherin gamma subfamily B, 7)
- SDF2L1 (stromal cell derived factor 2 like 1)
- TM4SF19 (transmembrane 4 L six family member 19)
- ICOS (inducible T cell costimulator)
- TRMU (tRNA mitochondrial 2-thiouridylase)
- S100A5 (S100 calcium binding protein A5)
- ABCC8 (ATP binding cassette subfamily C member 8)
- BBC3 (BCL2 binding component 3)
- TEX101 (testis expressed 101)
- DYDC1 (DPY30 domain containing 1)
- ASCL2 (achaete-scute family bHLH transcription factor 2)
- RNF151 (ring finger protein 151)
- R3HCC1 (R3H domain and coiled-coil containing 1)
- ALDH5A1 (aldehyde dehydrogenase 5 family member A1)
- PRPSAP1 (phosphoribosyl pyrophosphate synthetase associated protein 1)

Set: HD-specific Set Of Genes (Cluster 5) PMID28499347
Study: PMID:28499347
